dactinomycin mus musculus gpl1261 wild type gds2456 chdir
Mus musculus, Enrichr library Drug Perturbations from GEO 2014

Study: GDS2456
Set type: genes differentially expressed after treatment with a drug or compound
Resource: http://www.ncbi.nlm.nih.gov/geo/

Up-regulated or higher (884):
Sms, Capza1, Agpat3, Fah, Tpgs2, Emp3, Npm3-ps1, Rbm26, Dnajc21, Matr3, Ptgfrn, Mast2, Ei24, Cd34, Dpysl3, Slco2a1, Prelp, Golt1b, Psmd8, Eif4ebp1, Atl3, H2az2, Ddr2, Sbsn, Card19,
Nhp2, Calcoco1, BB340127, Rab4a, Fscn1, D5Ertd255e, Riok3, Fam234a, Ppp1r11, Cpsf6, E230006M18Rik, Nt5c3b, Sgms2, Grina, Cebpzos, Prkg2, Bltp3b, Mustn1, Tomm22, Timm8b, Eif3j1, Cmss1, Crim1, Hmga2, Galnt10,
Msi2, Cp, Sfxn1, BE948255, Snx6, Reps1, Ccn5, Mical2, Lef1, Pcbp2, Ybx3, Itgb5, Kdelr3, Epb41l3, Pmepa1, Tmem98, BG144294, Abhd14a, Rpn1, Hagh, Sf1, Lrrfip1, Sumf1, Ly6c2, Eif4e,
BM218086, Ints11, Mydgf, Jak3, Arih2, Gmppa, Psmd10, Reep3, Tmed3, Akt3, Ap3s2, Acp1, Tead2, Ppa1, Arpin, Pigf, Prrc2c, Inf2, Cops3, Matn2, Dnm1, Ube2c, Hbs1l, Rc3h2, B930093H17Rik,
Map2k3, 6230424C14Rik, Atg10, Zdhhc2, Vat1, Hikeshi, BB126796, Mprip, Pten, Col18a1, Hras, Tex2, Trim41, Snord123, Dcaf6, BC004004, Serpina3g, Ddx6, Slirp, Lsm5, Tbc1d1, Prl2c4, Scarb1, Evi5, Gpr137b,
Denr, Spire1, Prr13, Yif1b, Alox5ap, Pfdn5, Bola2, Slc11a2, BE984977, Epn1, Col1a1, Asb5, Pir, Ugt1a1, Srsf10, Hprt1, Ccng1, BG066763, Pgap2, Kif2a, BB327279, Parvb, Atp13a3, Spcs3, Psip1,
Prkag2, Ostf1, Cotl1, Ergic3, Stx8, Ube2v1, 4930421C12Rik, Itga1, Ift46, Lasp1, Anxa11, Gbp2, Homer1, Mthfd2l, Rnf19b, Psmc3, Ttc13, Med14, Mzt1, Sppl2a, BG071163, Thoc1, BG073432, Thbd, Ttc27,
Selenon, Ercc1, Upf3b, Mapk8, Sft2d2, Ly6a, Fam168a, Grhpr, Ctbp1, Psme2, BB481606, Clmp, Plp2, AV232053, Tmem127, Gatad1, Sypl1, Mcts1, BQ176330, Bad, Anapc11, Aimp1, Txndc12, Acbd6, Ogt,
Rai14, Tmcc3, Senp2, Kiz, Rdm1, Gcnt2, Ncor1, Orc3, Mrpl13, Plod2, Slc6a8, Elavl1, Fst, Grwd1, Gid4, Gatad2a, Odc1, Adamts12, LOC100505062, Fgf2, Msl3, 1420172_AT, Stom, 9630010G10Rik, Eri3,
Ints13, Atosb, Ago1, Smyd5, Calr, Aptx, Wdr4, Akt1, Actr1a, 9930031P18Rik, Supt16, Tma16, Gmfb, Mcub, Psmg4, Htatsf1, Cplx2, BC028528, Tmem176a, Cyp39a1, Phgdh, BG147662, Tmem230, Atxn2, Ap3m1,
Ifi203, Rwdd1, Rnaseh2c, AW555355, Pdxdc1, Cldn25, Desi1, Mir1931, Selenoh, Pdap1, Ptov1, Lpp, Zc3h15, Pkp2, Prxl2c, Ap2m1, Nfatc1, Nicn1, Ptms, Tmbim6, BM240223, Hdlbp, Tmem120a, Rhoc, Aff1,
Morf4l1, Nmt2, Uck2, Ngf, Prkcd, Gpd1l, Ccdc86, H4c17, Cdk6, Eif2d, Col20a1, BB125494, Hadh, Ahcy, Lmna, Smim14, Ctxnd1, Cndp2, BB657751, Bloc1s2, Iqgap1, Stx7, Rpgrip1, Mrpl37, Coro1c,
Cdk16, Fez2, Tmem147, Srxn1, Spop, Sod3, Siglecg, Ywhag, AI256396, Metap1, Entpd4, E430010N07Rik, Chmp2a, Tle2, Dpf3, Bak1, Akr1e1, Sptlc2, LOC100505087, Shisa5, Gnb1, Isoc1, Plec, Lsm12, Gtf3a,
Cert1, Zmpste24, BG076276, Eif3b, Cfi, Mapk1, Srpx2, Tnfrsf9, Mndal, Flnb, Timm50, Zmym5, Txndc17, Acot7, Pitpnm1, Gdpd1, Ehd1, Lipa, Impact, Isg20, Psmc5, Csnk1e, Sys1, Tomm7, Zmynd19,
Ifi35, Pak1, Morrbid, Procr, Ghr, Septin6, Xist, Gpat3, Plekhg3, Adipor1, Ppih, Eif6, Ubap2, Mapk8ip1, Ago2, Plaat3, Cnih4, Ldah, Ncam1, Atp2b1, Dkc1, Sox4, Zbed6, Itga6, Prkaca,
Lancl3, Creb3l2, Uevld, Ak5, Rbm25, Lsm4, Galk1, Foxp4, Siva1, Abhd17a, Clip3, Mrpl48, Hint2, Map3k12, BB497623, Zdhhc5, Fam177a2, Csnk2b, Sirt2, Aida, Cd99, Sema3c, Naa15, Ptges3, Uchl5,
BG070581, Arhgdia, BI465650, Mettl26, Grb14, Csnk2a1, Smarcc1, Spatc1l, Ak2, Ece1, Gna12, Anxa8, Tmbim1, Zpr1, Tgfb1, Ube2m, Npdc1, Ass1, LOC100504949, Urod, Emp2, Grb2, Mrpl58, Slc25a20, Stmn1,
Ttc19, 2310076G05Rik, Sema5a, Cd99l2, Purb, Iqschfp, Gnpat, Slc39a1, Pcolce2, Cyb5r3, Cblb, Stx6, Nudt4, Prdx6, Adissp, Serpinb1a, Celf1, Mdp1, Dym, Mtm1, Gnb4, Rap1b, Sik3, Serpinb2, BM117447,
Txnrd1, Kifap3, Pan3, Sin3b, Tnfrsf11b, B230214O09Rik, Stk25, Exoc5, Ids, Polb, Plpp5, Nfkbib, Map3k20, Pdzd8, Ly6e, BC096441, Tnpo3, Camkk2, Sh3pxd2a, Enpp3, Igf1r, Mrps15, Chd1, Map1b, Atf5,
Nradd, Nudt6, Cox17, Evc, Rbms3, Ap2a2, Mettl9, Cgref1, Nop16, Layn, Rin1, Btbd2, Smim8, Zfp938, Mycbp, Ddah1, Samd4, Fbxo27, Hmga1b, Luc7l2, Sec63, Rell1, Synj2bp, Micos10, Reep5,
Nrdc, Ptgs1, Zmiz1, Sec61a2, Chchd7, Vamp8, Dpp8, Ets1, Eif2s3x, Mlf2, Galnt2, Znhit1, Map1lc3a, Bin1, Mvp, Thbs2, Tial1, Dpagt1, Mrpl23, Etf1, Brk1, Cux1, 5930430L01Rik, Lamc2, Wtip,
Magt1, Ubl7, Ro60, D9Ertd306e, Zfp469, Arhgef40, Anp32a, Lsm6, Wipi2, Ephb2, Phldb2, Pfdn1, Pabpn1, Ap2s1, Rad23a, Crlf1, Abhd14b, A130040M12Rik, Chp1, Cyp20a1, Lamtor5, Map2, Cdc42se1, Lcn2, Mrps10,
Prune2, Pink1, Gpr137b-ps, Pdia4, Micall2, Steap2, Ints6, Chmp1a, Ykt6, Gsdme, Kif1c, Fggy, Fbln2, Ehmt2, Dynll2, Serinc3, Prps2, Tmbim4, Pdlim7, Dclk1, Mturn, Ak1, Stxbp1, Gfus, Taf9,
Calu, Pip4k2a, Srp72, Stx1a, Ankrd40, Basp1, Uqcc2, Septin8, BB452489, Tomm20, Tspo, Smim7, BB546013, Ero1a, Fam149a, Afp, Itpripl2, Tra2a, Rab1b, Immp1l, Smo, Ipo5, Tm9sf4, Phf6, Cox8c,
Trim2, Rpia, BG064470, Wdr70, H3c1, Rtraf, Dph3, Frmd6, Ptgis, Fkbp8, Ifnar2, Mrpl14, Kpnb1, Lpgat1, Psme3, Tle5, Tmem167, Aph1a, Ehd2, Gdi1, Dnajc10, Malat1, Akr1b1, E330018D03RIK, Tfdp2,
Ubxn1, LOC100041885, Wasf2, Fgfr1, Lgmn, Antkmt, Srpk1, BI076661, Sh3kbp1, Slc7a5, Rnf11, Nrp1, Celf2, Tmem35b, St3gal4, Egfl8, Ddx1, Mrps18a, Slc18b1, Mgst3, Hnrnpul2, Amz2, Cd44, Naa50, C1qtnf12,
Nol7, Psmd11, Cibar1, Tmem106c, Cdh13, Txndc5, Il6st, Slfnlnc, Tbl1x, Anxa6, Cops4, Naxe, Vdac1, Ubxn4, Rangrf, Utp18, Bnip3l, Ikbkg, Comt, Pvt1, Ppp2r5c, Nucb2, Gch1, LOC100045148, Ncaph2,
2610027H17Rik, Efhd2, Atp11c, Tspan17, Tcf25, Nras, Creb3l1, Dera, Sfxn3, Steep1, Stoml2, Acaa2, Dgcr6, Nid1, Rbm39, Uaca, Rrbp1, Ap2b1, Fbxw5, Xpo4, Fads3, Drap1, Nf2, Inhba, Ppp1r13l,
Il13ra1, Brd4, Ech1, Rnaseh2a, Pold2, Csnk1g2, Xpr1, Kdelr1, AV256955, Araf, BM213788, Jtb, Hsd17b11, Uqcc5, Epn2, Rprd1a, Soat1, Glud1, Phyhd1, Pnisr, Hnrnpc, Steap1, BG070566, Fkbp11, Pycr1,
Nqo2, Ryk, Arf5, Vcf1, Psen1, Dnajb6, Cat, Hk2, Pa2g4, 3110039M20Rik, Ddx19b, Smyd2, Elk3, Igfbp4, Noc2l, Cyp26b1, Scamp2, Col7a1, Mmd, Fkbp10, Slc44a1, Dnajc2, Kpna4, Nt5dc2, Pals2,
Phb2, BB206180, Retsat, Tkt, Hdac3, Ddx49, Ecm1, Rpn2, Nans, Tgm2, Pum2, BB213608, Cdk5rap2, BB056354, Wwc2, Jpt1, Aup1, LOC106740, Cmc2, Nubpl, Cd109, Ctdsp1, Mtx1, Zdhhc3, Suds3,
Dlgap4, BB042558, Lman1, Bicd2, Cnot10, Mxra8, 2810025M15Rik, Nsmce1, Slc29a1, Ext2, Slc48a1, Eif3g, Surf4, Rnf126, Capg, Wdr43, Ccdc34, Ndfip2, Csnk2a2, 2310033P09Rik, Noc4l, Ccl5, Tspan31, AV228877, Arfrp1,
Mr1, Ralb, Tubb5, Abhd2, Dpcd, Fbxw8, Psca, Pvr, Flot2, Cdc37, Dcakd, Dcxr, Bzw1, Sec11c, Cavin2, 1435129_AT, D930050J11, Glrx3, Ipo4, Sqor, Tpm3, Gnl2, Cast, Ccl9, Dis3,
Calm3, Prpf38a, Ap1s2, Smarcc2, Cops6, Ptdss2, Speg, Rtn4ip1, Col8a1, Aurkaip1, Tmed2, P4ha1, Rabac1, Zswim6, Mapkapk2, 2200002D01Rik, Gjb4, Pdgfa, Ppp1cb, Sesn3, Bcap31, Impdh2, Praf2, Ube2j1, Fbxl6,
Fkbp3, Pknox1, Tpbg, Ntpcr, Zdhhc23, Ttll3, Psmd4, Decr1, Plekha2, Zdhhc21, AW546666, 4833406M21Rik, Hddc2, Ctnnbip1, Pclaf, Scfd1, Nek7, Babam2, Mbnl2, Chpt1, 1110046J04Rik, Map4k4, Actn1, Ppbp, Mpnd,
BC056474, Il1rl1, Dnajc15, Cenpa, Ergic1, Pcmt1, Asns, Ctnna1, Ccdc107
